AA-70-DH87_0.1uM
Homo sapiens, Harmonizome dataset NIBR DRUG-seq U2OS MoA Box Gene Expression Profiles

Dose=0.1uM, Laduviglusib, Glycogen Synthase Kinase 3 (GSK-3) Inhibitors targeting GSK3A, GSK3B (Novartis, 9956119)

Link: https://pubchem.ncbi.nlm.nih.gov/compound/9956119
Set type: drug perturbation
Association: gene-drug perturbation associations by differential expression of gene following drug perturbation
Measurement: gene expression by RNA-seq

Increased expression (5):
APRT, RPLP2, CD59, GSTP1, TBCB

Decreased expression (2):
NAA30, MAGED1
